# Chlorhexidine (diacetate)_HS-578T

Organism: Homo sapiens
Source: Harmonizome dataset Tahoe Therapeutics Tahoe 100M Perturbation Atlas
Set type: drug perturbation
Association: gene-drug perturbation associations by differential expression of gene following drug perturbation
Measurement: gene expression by RNA-seq

Chlorhexidine (diacetate) perturbation in HS-578T cell line (Tahoe Therapeutics)

Increased expression (100):
- COL6A3 (collagen type VI alpha 3 chain)
- SERPINE1 (serpin family E member 1)
- FN1 (fibronectin 1)
- MYH9 (myosin heavy chain 9)
- CD44 (CD44 molecule (IN blood group))
- MT2A (metallothionein 2A)
- ITGA2 (integrin subunit alpha 2)
- STC1 (stanniocalcin 1)
- EXT1 (exostosin glycosyltransferase 1)
- WWTR1 (WW domain containing transcription regulator 1)
- SMAD3 (SMAD family member 3)
- KLF7 (KLF transcription factor 7)
- ATP13A3 (ATPase 13A3)
- PLOD2 (procollagen-lysine,2-oxoglutarate 5-dioxygenase 2)
- HMGA2 (high mobility group AT-hook 2)
- ARRDC3 (arrestin domain containing 3)
- MAP4K4 (mitogen-activated protein kinase kinase kinase kinase 4)
- TM4SF1 (transmembrane 4 L six family member 1)
- LAMC1 (laminin subunit gamma 1)
- CALR (calreticulin)
- DOCK5 (dedicator of cytokinesis 5)
- IGFBP7 (insulin like growth factor binding protein 7)
- RASA2 (RAS p21 protein activator 2)
- PTK2 (protein tyrosine kinase 2)
- LOXL2 (lysyl oxidase like 2)
- ELL2 (elongation factor for RNA polymerase II 2)
- HSP90AB1 (heat shock protein 90 alpha family class B member 1)
- TRIO (trio Rho guanine nucleotide exchange factor)
- MICAL2 (microtubule associated monooxygenase, calponin and LIM domain containing 2)
- HAS2 (hyaluronan synthase 2)
- ENO1 (enolase 1)
- ANTXR2 (ANTXR cell adhesion molecule 2)
- HYCC1 (hyccin PI4KA lipid kinase complex subunit 1)
- ZC3HAV1 (zinc finger CCCH-type containing, antiviral 1)
- KLF6 (KLF transcription factor 6)
- GRB10 (growth factor receptor bound protein 10)
- FAT1 (FAT atypical cadherin 1)
- SHB (SH2 domain containing adaptor protein B)
- PPFIBP1 (PPFIB scaffold protein 1)
- SPTBN1 (spectrin beta, non-erythrocytic 1)
- VEGFA (vascular endothelial growth factor A)
- STAT1 (signal transducer and activator of transcription 1)
- DPYSL3 (dihydropyrimidinase like 3)
- TFPI (tissue factor pathway inhibitor)
- DCBLD2 (discoidin, CUB and LCCL domain containing 2)
- LDHA (lactate dehydrogenase A)
- HNRNPA1 (heterogeneous nuclear ribonucleoprotein A1)
- FNDC3B (fibronectin type III domain containing 3B)
- ARHGAP29 (Rho GTPase activating protein 29)
- TPM3 (tropomyosin 3)
- ADAM12 (ADAM metallopeptidase domain 12)
- ST3GAL1 (ST3 beta-galactoside alpha-2,3-sialyltransferase 1)
- VEGFC (vascular endothelial growth factor C)
- PDIA6 (protein disulfide isomerase family A member 6)
- PLAUR (plasminogen activator, urokinase receptor)
- CD59 (CD59 molecule (CD59 blood group))
- NFKBIZ (NFKB inhibitor zeta)
- INHBA (inhibin subunit beta A)
- PABPC1 (poly(A) binding protein cytoplasmic 1)
- SPOCK1 (SPARC (osteonectin), cwcv and kazal like domains proteoglycan 1)
- DST (dystonin)
- HNRNPA2B1 (heterogeneous nuclear ribonucleoprotein A2/B1)
- ASPH (aspartate beta-hydroxylase)
- SVIL (supervillin)
- ERRFI1 (ERBB receptor feedback inhibitor 1)
- PLEC (plectin)
- PTPN12 (protein tyrosine phosphatase non-receptor type 12)
- MYO10 (myosin X)
- MSN (moesin)
- FLNB (filamin B)
- MLF1 (myeloid leukemia factor 1)
- KMT2E (lysine methyltransferase 2E (inactive))
- SIPA1L3 (signal induced proliferation associated 1 like 3)
- HIPK2 (homeodomain interacting protein kinase 2)
- RPL3 (ribosomal protein L3)
- TNIP1 (TNFAIP3 interacting protein 1)
- FMNL2 (formin like 2)
- TXNRD1 (thioredoxin reductase 1)
- HIVEP2 (HIVEP zinc finger 2)
- YEATS2 (YEATS domain containing 2)
- KIRREL3 (kirre like nephrin family adhesion molecule 3)
- ICAM1 (intercellular adhesion molecule 1)
- CTNNB1 (catenin beta 1)
- RPS12 (ribosomal protein S12)
- AFAP1 (actin filament associated protein 1)
- DUSP6 (dual specificity phosphatase 6)
- FAM107B (family with sequence similarity 107 member B)
- NFE2L1 (NFE2 like bZIP transcription factor 1)
- NR3C1 (nuclear receptor subfamily 3 group C member 1)
- EFNA5 (ephrin A5)
- GANAB (glucosidase II alpha subunit)
- KIF1B (kinesin family member 1B)
- BCAR3 (BCAR3 adaptor protein, NSP family member)
- SLC7A2 (solute carrier family 7 member 2)
- ZNF292 (zinc finger protein 292)
- ANKH (ANKH inorganic pyrophosphate transport regulator)
- SEPTIN9 (septin 9)
- RFX8 (regulatory factor X8)
- MYL6 (myosin light chain 6)
- MAP3K5 (mitogen-activated protein kinase kinase kinase 5)

Decreased expression (100):
- IGFBP3 (insulin like growth factor binding protein 3)
- GAPDH (glyceraldehyde-3-phosphate dehydrogenase)
- HSPA5 (heat shock protein family A (Hsp70) member 5)
- CDH13 (cadherin 13)
- HSP90B1 (heat shock protein 90 beta family member 1)
- COL1A1 (collagen type I alpha 1 chain)
- IER3 (immediate early response 3)
- CADM1 (cell adhesion molecule 1)
- TIMP3 (TIMP metallopeptidase inhibitor 3)
- VIM (vimentin)
- NKAIN3 (sodium/potassium transporting ATPase interacting 3)
- COL1A2 (collagen type I alpha 2 chain)
- SQSTM1 (sequestosome 1)
- MTDH (metadherin)
- FTL (ferritin light chain)
- UBC (ubiquitin C)
- ZBTB20 (zinc finger and BTB domain containing 20)
- ABI3BP (ABI family member 3 binding protein)
- IARS1 (isoleucyl-tRNA synthetase 1)
- JARID2 (jumonji and AT-rich interaction domain containing 2)
- GBE1 (1,4-alpha-glucan branching enzyme 1)
- HILPDA (hypoxia inducible lipid droplet associated)
- NDRG1 (N-myc downstream regulated 1)
- FBN1 (fibrillin 1)
- AHNAK (AHNAK nucleoprotein)
- RPS6 (ribosomal protein S6)
- CANX (calnexin)
- PFKFB4 (6-phosphofructo-2-kinase/fructose-2,6-biphosphatase 4)
- GFPT1 (glutamine--fructose-6-phosphate transaminase 1)
- MARCKS (myristoylated alanine rich protein kinase C substrate)
- LMAN1 (lectin, mannose binding 1)
- GOLGB1 (golgin B1)
- ACTG1 (actin gamma 1)
- P4HA2 (prolyl 4-hydroxylase subunit alpha 2)
- FTH1 (ferritin heavy chain 1)
- P4HB (prolyl 4-hydroxylase subunit beta)
- ABCA1 (ATP binding cassette subfamily A member 1)
- HDLBP (high density lipoprotein binding protein)
- GNAS (GNAS complex locus)
- TRAM1 (translocation associated membrane protein 1)
- PARP14 (poly(ADP-ribose) polymerase family member 14)
- SEC31A (SEC31 homolog A, COPII component)
- RPL28 (ribosomal protein L28)
- PKM (pyruvate kinase M1/2)
- KCNMA1 (potassium calcium-activated channel subfamily M alpha 1)
- ITPR1 (inositol 1,4,5-trisphosphate receptor type 1)
- HERPUD1 (homocysteine inducible ER protein with ubiquitin like domain 1)
- SOD2 (superoxide dismutase 2)
- TMEM158 (transmembrane protein 158)
- PTMA (prothymosin alpha)
- SPDYA (speedy/RINGO cell cycle regulator family member A)
- CAVIN1 (caveolae associated protein 1)
- RTN3 (reticulon 3)
- ZSWIM6 (zinc finger SWIM-type containing 6)
- COL6A1 (collagen type VI alpha 1 chain)
- GARS1 (glycyl-tRNA synthetase 1)
- INTS6 (integrator complex subunit 6)
- RAB1A (RAB1A, member RAS oncogene family)
- ARL4C (ARF like GTPase 4C)
- PNRC1 (proline rich nuclear receptor coactivator 1)
- HDAC9 (histone deacetylase 9)
- TTC3 (tetratricopeptide repeat domain 3)
- GNB1 (G protein subunit beta 1)
- TAX1BP1 (Tax1 binding protein 1)
- QKI (QKI, KH domain containing RNA binding)
- SORBS2 (sorbin and SH3 domain containing 2)
- SCD (stearoyl-CoA desaturase)
- SUPT3H (SPT3 homolog, SAGA and STAGA complex component)
- FNIP1 (folliculin interacting protein 1)
- LARS1 (leucyl-tRNA synthetase 1)
- RRBP1 (ribosome binding protein 1)
- LOX (lysyl oxidase)
- ANKHD1 (ankyrin repeat and KH domain containing 1)
- SP100 (SP100 nuclear body protein)
- RPS24 (ribosomal protein S24)
- TARS1 (threonyl-tRNA synthetase 1)
- SEMA5A (semaphorin 5A)
- AFF3 (ALF transcription elongation factor 3)
- HSPA9 (heat shock protein family A (Hsp70) member 9)
- RPL8 (ribosomal protein L8)
- TPT1 (tumor protein, translationally-controlled 1)
- WASF2 (WASP family member 2)
- ASH1L (ASH1 like histone lysine methyltransferase)
- RPLP0 (ribosomal protein lateral stalk subunit P0)
- CUX1 (cut like homeobox 1)
- RHEB (Ras homolog, mTORC1 binding)
- FGFR1 (fibroblast growth factor receptor 1)
- SESN2 (sestrin 2)
- LRRC49 (leucine rich repeat containing 49)
- CTNNA1 (catenin alpha 1)
- SLC38A2 (solute carrier family 38 member 2)
- ATM (ATM serine/threonine kinase)
- ARFGAP3 (ARF GTPase activating protein 3)
- CA12 (carbonic anhydrase 12)
- SEC24D (SEC24 homolog D, COPII component)
- ERO1A (endoplasmic reticulum oxidoreductase 1 alpha)
- RPS20 (ribosomal protein S20)
- ATF4 (activating transcription factor 4)
- COPB1 (coat protein complex I subunit beta 1)
- ZCCHC7 (zinc finger CCHC-type containing 7)
